Organism: Homo sapiens
Source: Enrichr library Proteomics Drug Atlas 2023
Set type: proteins whose abundance changes after treatment with a compound
Resource: https://www.nature.com/articles/s41587-022-01539-0

Up-regulated or higher (148):
MNT KLF2 ARHGEF35 CTDSP1 COL5A1 DNAH8 CCDC73 TRIM8 AGPAT2 DUSP4 ZBTB43 TPGS2 SDCCAG8 CALU GON7 MT1F SLC35B1 FRMD6 ZCCHC24 MCOLN1 ARL6IP6 ANKS6 TANK DNAH1 AGAP1
VIM RFXANK KCTD21 CYB561 R3HDM4 UBE2L6 UBC DVL3 MCRIP1 RCBTB1 AZGP1 MED28 NR1D1 CCDC167 TRIM7 TRIM46 ABCC9 BCORL1 TMEM263 APOB BANF1 MSX2 ZNF7 ERG28 MYLK
TMEM9 SYT17 DIP2C TOR2A SH3RF2 TPM1 ZFP62 ARL4C LRP6 FANCF ZNF616 SOX13 TLCD4 RABEP2 ZMYM5 GRHL1 TRAM1 BSDC1 ANKRD24 ABHD2 RCAN1 RPL26 DHRSX CDKAL1 SLC66A2
VSNL1 PMPCA HOXA10 RARA RAB40C NUCB2 ALAS1 UBE2W PUM1 SLC16A6 FANCD2 SP4 FDFT1 LDHD SPC24 PPP1R3D TLL2 TMTC2 SPPL3 YAF2 FGFR1OP2 ARAP2 FBRSL1 RAB6B PFKFB4
CACNA1E SS18 PFDN1 FSD1L SLC35A1 IRAK2 NFE2L3 MNX1 ERH GTF2IRD1 SERPINE1 AGFG2 NOTCH3 BCL3 DAP SDR16C5 USP33 TMEM62 SLC35F3 ZNF584 MCFD2 MFSD6 BBS2 CYP51A1 ACTBL2
WDR83 AMOT RASA4 GSTA1 NALCN CCDC138 MYH15 H2AZ1 JUN DNAJB5 REXO5 DOCK11 CADPS PPP1R13B ADAM19 CLCN3 B3GALNT1 CDC26 BMPR2 MBOAT2 NOMO1 ZNRF2 CASZ1

Down-regulated or lower (145):
- AAMDC (adipogenesis associated Mth938 domain containing)
- ABCD4 (ATP binding cassette subfamily D member 4)
- ADM (adrenomedullin)
- AMN1 (antagonist of mitotic exit network 1 homolog)
- AMPD3 (adenosine monophosphate deaminase 3)
- ARHGEF28 (Rho guanine nucleotide exchange factor 28)
- ARNT2 (aryl hydrocarbon receptor nuclear translocator 2)
- ASB8 (ankyrin repeat and SOCS box containing 8)
- ATAT1 (alpha tubulin acetyltransferase 1)
- ATP6V0D1 (ATPase H+ transporting V0 subunit d1)
- ATP6V1E2 (ATPase H+ transporting V1 subunit E2)
- ATP8B1 (ATPase phospholipid transporting 8B1)
- ATXN7L3B (ataxin 7 like 3B)
- AXL (AXL receptor tyrosine kinase)
- B2M (beta-2-microglobulin)
- B4GALT2 (beta-1,4-galactosyltransferase 2)
- BAIAP2 (BAR/IMD domain containing adaptor protein 2)
- BCAM (basal cell adhesion molecule (Lutheran blood group))
- BLOC1S3 (biogenesis of lysosomal organelles complex 1 subunit 3)
- BRF2 (BRF2 general transcription factor IIIB subunit)
- C2CD4C (C2 calcium dependent domain containing 4C)
- CBFA2T2 (CBFA2/RUNX1 partner transcriptional co-repressor 2)
- CCAR2 (cell cycle and apoptosis regulator 2)
- CCDC102A (coiled-coil domain containing 102A)
- CCDC158 (coiled-coil domain containing 158)
- CCDC57 (coiled-coil domain containing 57)
- CCDC85B (coiled-coil domain containing 85B)
- CCND3 (cyclin D3)
- CDC25B (cell division cycle 25B)
- CDC42SE2 (CDC42 small effector 2)
- CENPL (centromere protein L)
- CEP112 (centrosomal protein 112)
- CHAC1 (ChaC glutathione specific gamma-glutamylcyclotransferase 1)
- CHCHD1 (coiled-coil-helix-coiled-coil-helix domain containing 1)
- COA5 (cytochrome c oxidase assembly factor 5)
- COL7A1 (collagen type VII alpha 1 chain)
- COPS4 (COP9 signalosome subunit 4)
- CPA4 (carboxypeptidase A4)
- CSNK1G2 (casein kinase 1 gamma 2)
- DCAF4 (DDB1 and CUL4 associated factor 4)
- DKK1 (dickkopf Wnt signaling pathway inhibitor 1)
- DMAC2L (distal membrane arm assembly component 2 like)
- DOP1A (DOP1 leucine zipper like protein A)
- DST (dystonin)
- DTD2 (D-aminoacyl-tRNA deacylase 2)
- DUS1L (dihydrouridine synthase 1 like)
- E2F2 (E2F transcription factor 2)
- ELOF1 (elongation factor 1)
- ENTR1 (endosome associated trafficking regulator 1)
- EPHA4 (EPH receptor A4)
- F3 (coagulation factor III, tissue factor)
- FGB (fibrinogen beta chain)
- FJX1 (four-jointed box kinase 1)
- FRS2 (fibroblast growth factor receptor substrate 2)
- FSTL1 (follistatin like 1)
- FTH1 (ferritin heavy chain 1)
- FTL (ferritin light chain)
- GINS2 (GINS complex subunit 2)
- GLI2 (GLI family zinc finger 2)
- GLRX2 (glutaredoxin 2)
- GTF2A2 (general transcription factor IIA subunit 2)
- HELQ (helicase, POLQ like)
- HGFAC (HGF activator)
- HOXA7 (homeobox A7)
- HSPA8 (heat shock protein family A (Hsp70) member 8)
- ICOSLG (inducible T cell costimulator ligand)
- IFIT3 (interferon induced protein with tetratricopeptide repeats 3)
- IFT70B (intraflagellar transport 70B)
- IL10RB (interleukin 10 receptor subunit beta)
- KMT2B (lysine methyltransferase 2B)
- KMT2C (lysine methyltransferase 2C)
- LAMA3 (laminin subunit alpha 3)
- LIX1L (limb and CNS expressed 1 like)
- LYST (lysosomal trafficking regulator)
- MEGF6 (multiple EGF like domains 6)
- METAP1D (methionyl aminopeptidase type 1D, mitochondrial)
- MRPL52 (mitochondrial ribosomal protein L52)
- NADK (NAD kinase)
- NDUFAF6 (NADH:ubiquinone oxidoreductase complex assembly factor 6)
- NEB (nebulin)
- NF1 (neurofibromin 1)
- NHLRC3 (NHL repeat containing 3)
- NKAPD1 (NKAP domain containing 1)
- NPHP3 (nephrocystin 3)
- OGFOD2 (2-oxoglutarate and iron dependent oxygenase domain containing 2)
- OTC (ornithine transcarbamylase)
- OXNAD1 (oxidoreductase NAD binding domain containing 1)
- PAQR7 (progestin and adipoQ receptor family member 7)
- PDGFRL (platelet derived growth factor receptor like)
- PDRG1 (p53 and DNA damage regulated 1)
- PIGL (phosphatidylinositol glycan anchor biosynthesis class L)
- PLD6 (phospholipase D family member 6)
- PLIN2 (perilipin 2)
- POLR2K (RNA polymerase II, I and III subunit K)
- POLR3K (RNA polymerase III subunit K)
- PPFIBP1 (PPFIB scaffold protein 1)
- PPIE (peptidylprolyl isomerase E)
- PPP1R14C (protein phosphatase 1 regulatory inhibitor subunit 14C)
- PPP1R15B (protein phosphatase 1 regulatory subunit 15B)
- PPP2R2D (protein phosphatase 2 regulatory subunit Bdelta)
- PTCD2 (pentatricopeptide repeat domain 2)
- RAP1B (RAP1B, member of RAS oncogene family)
- REX1BD (required for excision 1-B domain containing)
- RGPD8 (RANBP2 like and GRIP domain containing 8)
- RHBDD1 (rhomboid domain containing 1)
- RNASET2 (ribonuclease T2)
- ROBO3 (roundabout guidance receptor 3)
- SEC14L1 (SEC14 like lipid binding 1)
- SERF2 (small EDRK-rich factor 2)
- SESN2 (sestrin 2)
- SIDT2 (SID1 transmembrane family member 2)
- SKIL (SKI like proto-oncogene)
- SLC15A4 (solute carrier family 15 member 4)
- SLC25A39 (solute carrier family 25 member 39)
- SLC31A1 (solute carrier family 31 member 1)
- SLC39A3 (solute carrier family 39 member 3)
- SMCR8 (SMCR8-C9orf72 complex subunit)
- SPAG17 (sperm associated antigen 17)
- SPATA2 (spermatogenesis associated 2)
- SPNS1 (SPNS lysolipid transporter 1, lysophospholipid)
- STARD3NL (STARD3 N-terminal like)
- STK26 (serine/threonine kinase 26)
- STMN3 (stathmin 3)
- SUMO2 (small ubiquitin like modifier 2)
- TFCP2L1 (transcription factor CP2 like 1)
- THAP9 (THAP domain containing 9)
- TIMM29 (translocase of inner mitochondrial membrane 29)
- TLE5 (TLE family member 5, transcriptional modulator)
- TMEM161A (transmembrane protein 161A)
- TMEM39B (transmembrane protein 39B)
- TMEM64 (transmembrane protein 64)
- TNFRSF21 (TNF receptor superfamily member 21)
- TOMM5 (translocase of outer mitochondrial membrane 5)
- TSPAN14 (tetraspanin 14)
- TSPAN4 (tetraspanin 4)
- TTPA (alpha tocopherol transfer protein)
- UQCRFS1 (ubiquinol-cytochrome c reductase, Rieske iron-sulfur polypeptide 1)
- UTP14C (UTP14C small subunit processome component)
- WASHC3 (WASH complex subunit 3)
- ZG16B (zymogen granule protein 16B)
- ZNF263 (zinc finger protein 263)
- ZNF408 (zinc finger protein 408)
- ZNF608 (zinc finger protein 608)
- ZNF697 (zinc finger protein 697)
- ZNF805 (zinc finger protein 805)

Gene list: AMG 487
